# Ixazomib citrate_AsPC-1

Organism: Homo sapiens
Source: Harmonizome dataset Tahoe Therapeutics Tahoe 100M Perturbation Atlas
Set type: drug perturbation
Association: gene-drug perturbation associations by differential expression of gene following drug perturbation
Measurement: gene expression by RNA-seq

Ixazomib citrate perturbation in AsPC-1 cell line (Tahoe Therapeutics)

Increased expression (100):
AKAP12, HSPA8, HSP90AB1, LAMB3, HSP90AA1, FLNB, ERRFI1, BZW1, HSPD1, BHLHE40, FTL, EZR, ASPH, FAM107B, MYH9, APLP2, HNRNPA2B1, NPM1, ARPC1B, RPS3, SPTBN1, MYL6, ACTG1, HSPH1, CORO1C,
PTMA, DSPP, KTN1, HNRNPU, SQSTM1, RPS8, RPS2, UBC, MBOAT2, DSG2, ITPRID2, LMTK2, PSMD14, PPP1R15A, CTSB, PSMA7, H1-0, SERINC1, PTGES3, PPP2R2A, ITGA6, RACK1, RPS6, B2M, ANXA1,
NCKAP1, ATP2B1, RSL1D1, MSN, PRRC2C, ARL6IP1, TMSB4X, CALM2, ARRDC3, BNIP3L, ITGA2, LAMC2, RALB, ATP2B4, SFTPA2, RPL26, RPL14, AHNAK, RPL12, LDHA, DNAJA1, EIF4G2, TPM3, CDC42BPB, NUDT4,
EIF3A, SCD, NAP1L1, CNBP, TAX1BP1, PNN, UPP1, EEF1G, SET, RPL37A, SLC5A3, CDCP1, CTNNB1, KDM3A, RPL4, KIF5B, RPS19, PGK1, KRT19, EIF1, RPL7, RPL37, RIOK3, ZFP36L1, FMNL2

Decreased expression (100):
MUC17, EGFR, HMGA1, GPRC5A, SMURF1, F3, ARPC1A, FTH1, TRRAP, GREB1L, IGFBP3, PABPC1, LMO7, PERP, SLC35F3, NPSR1, MAML2, EGR1, VIM, YWHAZ, PTPRR, TMBIM1, ITCH, PDXDC1, INPP4B,
TMSB10, TXNIP, PDE4D, ITGB4, LAMA4, GFPT1, HERC4, BIRC6, SULF2, DIAPH2, VCAN, PDLIM5, PRSS3, ERBIN, RABGAP1L, DHRS9, COG5, FNDC3B, TBC1D8, PRELID2, ZBTB20, RABGEF1, HYCC2, ERO1A, EFNA5,
JUP, CDK13, HMGA2, TJP1, FUT8, UBE2H, DDX60L, JMJD1C, AKAP9, LY6E, S100A4, ANKIB1, PITPNC1, USP34, EPS8, ZCCHC7, SEC31A, NBEAL1, TAOK3, LPGAT1, ARHGAP12, NFAT5, ESYT2, NT5C2, BAIAP2L1,
TMEM165, LPP, PARP8, MRPS6, SP100, RAB22A, PKN2, SLC38A2, RASAL2, ANTXR2, FOXO3, SLC2A1, ROCK2, ADAM9, CD2AP, ARF4, PPARG, BAZ2B, PTPRK, PHLDA1, COPA, DDX60, EEPD1, HIBADH, VDAC1
